Organism: Homo sapiens
Source: Harmonizome dataset Carcinogenome Chemical Perturbation Carcinogenicity Signatures
Set type: small molecule perturbation
Association: gene-small molecule perturbation associations by differential expression of gene following small molecule perturbation
Measurement: gene expression by L1000 assay

Increased expression (21):
CHN1 PPP1R13B GPATCH8 RAB11FIP1 LYN C2CD2 NR1H2 LCN2 ABCC5 ADGRE5 CCDC85B E2F2 ST3GAL5 P4HTM NOTCH1 TIAM1 TBP RRS1 SSBP2 MAPKAPK5 PLS1

Decreased expression (16):
- LDHD (lactate dehydrogenase D)
- CCNB2 (cyclin B2)
- GNAS (GNAS complex locus)
- CDC25B (cell division cycle 25B)
- ANKRD10 (ankyrin repeat domain 10)
- CNDP2 (carnosine dipeptidase 2)
- MAP7 (microtubule associated protein 7)
- SLC35F2 (solute carrier family 35 member F2)
- RPS4Y1 (ribosomal protein S4 Y-linked 1)
- TRIB3 (tribbles pseudokinase 3)
- ADI1 (acireductone dioxygenase 1)
- PCNA (proliferating cell nuclear antigen)
- MAPK13 (mitogen-activated protein kinase 13)
- CCNB1 (cyclin B1)
- LRRC41 (leucine rich repeat containing 41)
- PPP2R5E (protein phosphatase 2 regulatory subunit B'epsilon)

Gene set: CRCGN013_HEPG2_24H:F17
(1s,2s)-2-(1-methyl-2-oxohydrazino)-1-phenyl-1-propanol 1.25 um perturbation at 24 h in HEPG2 (Carcinogenome)
